# ZC3H8 (DataSet_04_042)

Organism: Homo sapiens
Source: KnockTF
Method: differential expression after knockdown or knockout of a transcription factor or cofactor; direction is not given

Most changed genes, in the source's order (500):
AGAP2, SLC22A25, WFIKKN2, BGN, DUOX2, DISP2, HRG, ECM2, ISM1, SPP1, LAIR1, IRF5, PRKCG, PDE3A, HS3ST3A1, TIE1, VILL, CCDC13, SMTNL2, PLA2G3, GNMT, BIRC7, SOX8, CYP3A7, SLC6A14,
WIPF3, CA9, CYP7A1, TSPAN8, PRR7, NEURL1B, FURIN, SLC25A18, C1orf116, LRP2BP, CD101, TNS4, IQSEC2, SMPDL3B, PCLO, SLC23A3, SYCE1L, SFRP4, ODAM, SSPOP, MYRIP, NACAD, PLA2G1B, PDLIM4, CFAP251,
PRSS36, DSCAML1, KLK6, BAAT, MADCAM1, TTC23L, CNTD1, ADAMTSL2, TRIM9, TMC8, CPLX2, ACTA1, TTYH1, PLP1, HSPB8, CCDC154, ROBO4, H2BC21, COL4A2, CKM, H2BC6, ARHGEF37, LAPTM5, TNIK, ARHGAP30,
HOXD1, TRPV4, ACHE, RAB9B, DNAH10, FIBCD1, COMP, MYLK3, KLHL3, TMOD1, ASAH2, TNFSF14, SMPD3, H4C8, AGPAT2, ZNF22, C14orf39, LRRC17, HEPHL1, SOX18, RAB1B, AUTS2, DNAH1, FZD9, SLC2A3,
SNAI1, VGF, TMEM132B, CCDC74A, SERPINH1, KRT20, CRYAA, PIK3IP1, ZAP70, ADD2, TMEM150C, APOL4, COL1A1, GFRA3, RHPN1, FOSB, SNED1, LEKR1, FCHO1, LY6D, COL8A2, C20orf202, EGR1, JOSD2, CCDC85B,
SYT11, ACSM2A, NCALD, NFE2, LENG9, TBC1D10C, SEMA6A, ALDOB, BACE2, GJB2, TMEM145, SELENOM, IER3, FBN2, ACSM2B, B3GNT3, IRAG1, ZNF804A, MPZ, SCN2A, TNS1, ALPK1, MACROD2, SLC16A5, TUBA4A,
GAS2L1, ENTPD1, GRHL3, INHA, ZNF415, THBS2, ASB2, H2BC5, PLA2G2A, SLC30A3, TMEM63C, TNNC1, SDF2L1, TMEM121, FBXL13, ARHGAP23, HR, SGK1, GIMAP2, TNFSF10, CACNA1H, TUB, PTHLH, MAP3K6, RBM20,
ADAT3, FA2H, EFNB3, C1R, OSCAR, ACAP1, KRT39, ANGPTL3, GAL3ST2, ALDH3B1, LOXL3, THBS4, RBPMS2, KCNJ10, ADH4, LYG1, SLC22A8, CRABP2, GRAMD1A, FOXH1, RPS6KA2, GEM, GSTA2, BHMT, CPZ,
ITGA5, CDH16, EMILIN1, UPK1A, RELL1, P2RY4, NR4A1, RHOJ, PANX2, SH3BP1, EPHA10, GRIP2, ITIH1, PCDHGB5, NPAS1, LEF1, EGFL7, PRR22, SEPTIN3, ZNF114, CSGALNACT1, PPP2R2C, SALL4, AIFM3, MFNG,
TFAP4, SMAD9, FGFR1, CCDC148, CCDC86, MGAT3, WNK3, ADA, ZNF628, FXYD3, NKAIN2, COXFA4L2, IGFBP4, STRA6, SAA4, BEAN1, APOLD1, ADAM19, PGC, TFF3, NECTIN4, DDX60L, NPDC1, ANXA3, SMS,
AOX1, SPATA18, FAM27C, CRIPTO, PGGHG, FAM181A, CKMT1B, LGALS2, ADRA2C, KLF16, CYP2S1, NR5A2, PLG, S100A4, C8G, CDKL1, GPHA2, LINC03040, CROT, MORN3, GNAO1, TGFB2, OAS2, CDH26, ARHGAP24,
LHFPL4, CLSTN2, NOSTRIN, MAP1A, NOD2, SCN4B, FBN1, SIRPA, MMEL1, BRSK1, TMEM150B, ATP6V1E2, ETNK2, APLP1, ZNF837, C1orf210, SYDE1, RIMKLB, PIM3, SLC38A4, POLN, GRIN2D, SPATA12, FEN1, KIAA0040,
P2RY11, NTN4, DPEP1, SH3BGR, CD248, TXNIP, UPP1, LYPD6, CBLC, FOS, C1S, ZNF491, SLC12A3, NINJ2, BTG2, SERPINB8, DNAJB9, LOX, CYP17A1, C16orf89, STARD8, HMGCS2, IFI44L, NOTCH1, RGS10,
MUC6, CHADL, RHBDL2, FSCN1, NEB, ATP1B2, SLC13A3, IL11RA, DNAH5, TMC6, TUBA1A, SACK1A, ABLIM2, COL9A3, RNPEP, RORC, UGT2B4, C12orf76, PDGFRB, DKK1, CELP, LOC200772, TTC39B, MEF2B, CA14,
RAB26, ZNF423, DOCK8, PDE11A, LTBP2, VCAN, CDHR1, AGTR1, LCN15, PCSK5, NOS3, ZNF296, ARHGEF19, KCTD15, KLKB1, BCL2A1, HHIPL2, LHB, UNC13A, CYP8B1, AKR7L, CTSE, AGR2, SLC22A9, CYP46A1,
C7orf25, SVEP1, DOCK6, IP6K3, ZNG1F, ACSM3, CKB, KLHL8, GPR137C, TESC, SGCB, SLC25A47, UCA1, EIF4EBP1, PLPPR3, FAM186B, PLEKHN1, ING4, ABCC11, PCDHGC3, ASPNAT, GPR176, RTN1, WNT8B, NKAIN1,
POLH, DNAH12, SLC25A27, RAMP1, TUBA4B, HMOX1, IL32, SLC12A8, ENTPD2, PTRH1, KLHDC7A, GRN, SLC11A1, CYP2W1, MUC5B, GLIPR2, BBLN, FBLN5, ENDOG, ACY3, WFIKKN1, MUC13, SNORA40, HOXA7, SULT2A1,
NCLN, HEPACAM, NME3, RASGRF1, EDA2R, BMP2K, RUNX3, KAT2B, IER5L, MAPK11, DCHS1, PCDHGA9, PGAM5, MUC20, B4GALNT4, ROBO3, PAOX, VASH1, FAM99A, LMTK3, LCK, KCNJ11, ARHGAP45, MEI1, LOC283335,
NACC1, SLC16A3, ST6GALNAC4, TSSK6, ITGA10, FZD4, FAAP20, LGALS7B, SNN, BTG3, GTF2IRD2B, NFATC4, GLOD5, MBLAC1, GPAT3, FAR1, SH2D3A, GDF1, UBD, GPR3, SMARCD3, H4C5, CHST6, SLC75A1, ANTKMT,
INTS1, CFAP263, SLC17A9, PRKG2, MXD1, CRLF1, FBXL16, HIF3A, ACOT11, SEPTIN1, ZNF257, ERRFI1, AQP7, HP, BEST1, PDLIM2, TTC39A, PDF, SLC1A2, CYP3A43, FGG, RPUSD1, FAS, CSMD3, SSTR1
